K562 MEPREDNISONE 10UM 24H
Homo sapiens, Enrichr library Sciplex Drug Perturbation Signatures 2025

Set type: genes differentially expressed after treatment with a drug or compound
Resource: https://jaspar.elixir.no/

Up-regulated or higher (499):
AAAS, ABCA3, ABHD5, ACACA, ACER3, ACSS2, ADAMTS3, ADAMTS6, ADD2, ADIPOR2, AGAP1, AGPAT2, AIG1, AK6, AKAP8L, ALG8, AMBRA1, ANAPC5, ANGPT1, ANKRD28, ANKS6, ANTKMT, APOC1, AQR, ARFGEF1,
ARHGAP21, ARHGAP24, ARHGAP35, ARID1A, ARID4B, ARPC2, ARPP19, ARRB1, ASAP2, ATAD2, ATF7IP2, ATG5, ATP11B, ATXN2, BABAM2, BAIAP2L1, BCAS3, BCAT1, BCL7A, BCLAF1, BCOR, BMP2K, BSG, C2CD2, CABIN1,
CALR, CAMKMT, CAND1, CAPZB, CBR4, CCAR1, CCDC32, CCDC88A, CCNT1, CCT3, CD164, CD46, CDC123, CDC5L, CDK5RAP1, CDKAL1, CEP152, CEP250, CHCHD3, CHD7, CHD9, CHID1, CLPTM1, CLPX, CMC2,
CNKSR3, CNOT10, CNST, CNTRL, COLGALT2, COMT, COPB2, CORO1C, COX5A, COX6A1, COX6C, CPED1, CREB3L2, CRTC3, CTDSPL2, CUL4A, CUTA, CYBA, DARS1, DCAF10, DCAF7, DCP2, DCTN4, DDX23, DDX42,
DDX46, DDX56, DENR, DEPDC5, DFFA, DHCR7, DHX57, DMD, DNAJC1, DNM2, DOCK6, DPH5, E2F3, ECD, EEF2, EIF3B, EIF3D, ELOVL6, EMC3, EML2, ENO1, ENTPD5, EPB41L5, ERBIN, ETF1,
ETV3, EXO1, EXOC6, F2RL3, FAF2, FAM13A, FBXL13, FDFT1, FEZ2, FGF13, FHIT, FKBP5, FLNA, FRYL, FXYD5, GAB2, GABRG3, GALNT1, GALNT12, GALNT2, GALNT5, GBE1, GDNF, GEN1, GFOD1,
GIGYF2, GKAP1, GMPR, GNAQ, GNB1, GOLGA1, GOLIM4, GOLPH3, GPATCH8, GPC5, GPC6, GSE1, GTF2I, HACD3, HAT1, HDGF, HECTD1, HERC2, HIVEP1, HLCS, HLTF, HMGA1, HMGCS1, HSP90B1, HSPG2,
IARS1, ICE2, IGFBP5, IKBIP, ILRUN, IMMP2L, IMMT, INSIG1, INTS4, IQCB1, ITGB5, JAK2, JARID2, JUP, KDM1A, KDM6A, KIAA0319L, KIAA1958, KIF13A, KPNA4, LARP4B, LCOR, LETM1, LETMD1, LMAN1,
LMBRD1, LOC112694756, LONP1, LONP2, LRBA, LRIG2, LRP8, LRRC41, LSM7, LUC7L, LYPLA1, M6PR, MACO1, MAD1L1, MAN2A1, MAP3K5, MAP4K4, MAP7, MAPK8, MARCHF7, MASTL, MAU2, MAVS, MBTD1, MCM6,
MECR, MED13, MEF2C, MEPCE, MFSD12, MRPL13, MRPS18A, MRPS35, MTDH, MTHFD1L, MTMR14, MTOR, MTPAP, MTREX, MUS81, MUSK, MXD1, MYBL2, MYO3B, NASP, NCAM2, NDE1, NDUFB9, NDUFV3, NECTIN2,
NFIA, NGLY1, NIBAN2, NIPSNAP2, NLK, NLRP1, NPC1, NPRL3, NRF1, NRIP1, NSMCE2, NT5DC3, NUCB1, NUCKS1, NUDT3, NUP153, NUP160, NUP214, NUSAP1, ODR4, OGA, OSBPL9, OXCT1, P2RX1, PABPC1,
PAFAH1B2, PALB2, PARD6B, PATL1, PCBD2, PCBP2, PCDH9, PCGF6, PDCD11, PDCD4, PDE7A, PDPR, PGPEP1, PHC3, PHF14, PHIP, PHKB, PHLPP1, PI4KA, PIK3C2A, PIK3CB, PISD, PITPNB, PITRM1, PKN1,
PKN2, PKP4, PLBD2, PLCL1, PLEKHA5, PMEPA1, PMS2, POLR2A, PPP1R12B, PPP1R12C, PRAME, PRDX5, PRKAR1B, PRKDC, PRKRIP1, PRP4K, PRR14L, PRRC2C, PSMA3, PSMD8, PTBP1, PTEN, PTPRA, PTPRF, PUM2,
QPRT, R3HDM1, RAB18, RANBP9, RASSF3, RBBP5, RBM12, RBM18, RBM20, RBM28, RCC1L, RCOR1, RFWD3, RFX7, RNASEH1, RNF24, RPL10A, RPL11, RPL14, RPL18, RPL27, RPL28, RPL35, RPL39L, RPL7A,
RPL7L1, RPLP1, RPRD2, RPS11, RPS19, RPS21, RPS3, RPS5, RPS6, RPS6KA3, RPS6KB1, RPS7, RPS9, RRBP1, RRP1B, RRP36, RSBN1, RSRC1, RTL10, SACK1H, SAMD5, SAMD8, SASH1, SATB2, SBNO1,
SCAND3, SCCPDH, SEC16A, SEC31A, SEL1L3, SEMA3C, SERBP1, SERINC3, SERPINB9, SERPINE1, SF3B2, SF3B3, SIL1, SLC12A6, SLC25A13, SLC25A17, SLC35F2, SLC6A6, SMARCC2, SMURF1, SNAP29, SNRNP40, SNX13, SNX9, SON,
SPICE1, SPTLC1, SQSTM1, SREK1IP1, SRGN, SRP72, SRRM1, SRRM2, SRSF4, SS18, ST13, ST6GAL1, STAT5B, STIL, STX18, STX3, STX8, STXBP5, SUPV3L1, SYNGAP1, TACC1, TANK, TAX1BP1, TBC1D5, TBCA,
TBL1X, TCF12, TCF20, TEAD1, TENM1, TET1, TFAM, TFB1M, TFRC, TGFB1, THEM4, THRB, TIPRL, TM9SF3, TM9SF4, TMED10, TMED8, TMEM108, TMEM135, TMEM164, TMEM41A, TMEM63A, TMOD3, TNFRSF1B, TOP2B,
TOP6BL, TOX4, TRA2B, TSEN2, TTC28, TUSC3, TXNDC11, UBE2B, UBE2K, UBE2M, UBE2V2, UBR3, UIMC1, UNC13D, URB1, USP4, UTP4, VCL, VEZF1, VHL, VPS26A, WASL, WDR73, WIPI2, WSB1,
XPO1, XPO5, XRCC2, YBX1, YEATS2, YIF1B, YWHAG, YY1, ZC3H7A, ZCCHC7, ZEB1, ZEB2, ZFHX3, ZFPM2, ZGRF1, ZMIZ2, ZMYND8, ZNF106, ZNF318, ZNF37A, ZNF445, ZNF609, ZNF655, ZNF770

Down-regulated or lower (497):
CAPN2, SETD2, RAB7A, KIFAP3, KCMF1, CD2AP, RAB1A, NBEAL1, RNF217, METTL8, FUBP1, DIAPH1, NUP98, PRPF8, ADGRB3, ADCY7, PPP3CA, MDM2, PUM3, MYO9B, HSPA5, MARK4, TGFBR3, XIAP, CFLAR,
PTK2B, RBM15, LSM14A, EFTUD2, ORC5, PSMD14, ANO10, URM1, UBR4, TUFM, FGD6, MBOAT7, NSMAF, TMEM41B, RREB1, HPCAL1, ATAD2B, PARVB, GARRE1, DPP9, UVRAG, ABCC1, TAPBP, MAML2, HDLBP,
NAP1L1, ABL1, COXFA4, BIRC6, AP1G1, PFKFB4, KIZ, PBK, CDC42BPA, PRKD3, BCCIP, MARK3, NMRAL1, ALG13, ZCCHC2, MYO18B, PPM1G, SIPA1L3, TLN1, JMJD1C, DRC8, PRR11, TFCP2, AKIRIN2, DNAJC3,
EPB41, TOP3A, DCBLD2, PTBP3, MED12, PTBP2, RCC1, VPS45, WDR33, ZNF367, RBBP4, NVL, PPHLN1, TASOR2, BCL2L1, CUL3, DGCR2, RBM26, MAGI3, SENP6, HCFC1, N4BP2L2, RCL1, COPB1, RPL37,
CFH, TOM1L1, FAM171A1, PPP2R5E, EIF2B3, TET3, DDI2, SACK1A, STMN1, ZNF83, SH3BGRL3, TES, TAF2, ZMYM5, MGAT5, ZNF124, NEDD4, RANBP3, ITCH, ACSL4, PRKN, ELAPOR2, SPPL3, TSLIG1, ARID3A,
RAP1GDS1, SPC25, GART, ATP2A3, ROCK1, USP3, SLC7A11, LPIN1, ARHGAP6, ARID2, FANCD2, RDH11, SMYD3, ANP32B, ARHGAP18, TNRC6B, AAK1, ING3, KIF20B, SNRNP70, ANKIB1, TESC, HNRNPA3, FLNB, PICALM,
UBE3A, LIN9, ACTR2, POLA1, TBC1D4, H2BC8, NCOR2, KPNB1, GALNT15, YES1, NPEPPS, NFAT5, KMT2A, SDF4, NF1, MCPH1, SRSF11, DDHD1, SEPTIN11, RTN3, WDR44, STRN3, TNPO2, SLC25A16, LYN,
CAPNS1, NAE1, SUPT5H, RPL12, DENND5A, BPTF, STRIP2, LAPTM5, SEC24D, EIF2S3, ZFAND3, GALK2, ZDHHC14, SCN9A, REV3L, H2BC5, EGLN3, TBC1D23, UTRN, CTSB, BLTP3A, RASA2, MACF1, MSI2, COP1,
KDM4C, CSE1L, ZNF347, AHCYL2, GSK3B, TTC7B, SPPL2A, FAM193A, NAA25, VPS13C, OSBPL6, AP3B1, SOS1, FAF1, YWHAE, PDS5A, MARK2, PDE8A, CRLF3, FNBP1, ADD1, TPM3, SPG11, PCNX4, PLAGL1,
FBXW7, PPA2, RAB11FIP1, MLLT10, PARPBP, ATP2B4, PSMD2, TNRC18, HOMER2, TMEM245, PRKCA, CEP85L, USP48, RBM3, DDX17, XRCC4, LONRF2, SINHCAF, EP400, TM2D1, ACSM3, UBR5, ZNF431, SLC37A3, KMT2E,
DSCAM, TAC4, TRIP12, WWOX, CFAP161, CSDE1, CS, SNX19, ELOC, CTCF, MARCHF3, GAPDH, GPATCH1, ZFYVE9, DMXL2, UGGT2, YIPF6, KIF14, STYXL1, TBL1XR1, RAB21, RHBDD1, SERF2, AGO3, CENPC,
BICRAL, TTC27, WARS1, TASOR, ACIN1, ENPP3, ZBTB11, CTNNBL1, SAMSN1, CBFA2T2, FOXK1, NQO2, HNRNPF, NMU, CEP295, BMPR2, MCM4, SUGP1, ANK1, UBA6, WDFY2, ZNF804B, CUX1, RPS8, PFKFB3,
WASF2, TMEM117, CEP128, STIP1, RPL27A, ELP4, NCALD, MED27, NDUFAF2, NDRG1, RBM6, CHST11, GATAD2B, RHEB, CDK6, TAOK3, SLC20A2, STX5, EPC2, WNK1, UCK2, ARB2A, SMAP1, DNAJA1, NFX1,
SORCS1, GLYR1, CDC27, LRCH3, APRT, GFPT1, AKAP8, PPA1, HNRNPU, KAZN, KDM4B, SEH1L, ANKRD11, PHF19, ZRANB3, EVI5, SSBP3, EML4, KHDRBS1, GGNBP2, FDPS, SQLE, TPM4, MEIS2, USP32,
NUBP2, DNAJC5, NKTR, MICAL3, SMC4, NDUFS1, STAU2, UBR1, CTSC, RHAG, ECE1, CPEB4, CLIP1, TNKS, RBBP8, EXT1, FBXL20, FBXO42, STRN, MTCL1, QSER1, PPP6R2, RTN4, LRRFIP2, PTP4A2,
SLC30A7, FAM168A, CERS6, IGBP1, MAN1A1, CARS1, RANBP10, MYO1D, USP37, RAP1A, SEMA3A, SEPTIN9, IGF2BP3, PMS1, LASP1, ELOF1, ARL15, ANKRD12, OLA1, EIF5B, MAGT1, LRIF1, RHOT1, MTIF2, EPB41L2,
COA1, HELZ, OGDH, SLC35D4, RERE, KRT8, ZDHHC17, TOR1AIP2, LRRC61, ACO1, MLXIP, RFX3, TCP1, ALMS1, SF3A3, MRE11, XPR1, RRP15, BAZ1B, RBM19, FOXJ3, ERC2, RHOBTB3, GTF3C2, CASP9,
SBF2, BRD4, ZNF765, REPS1, DSTYK, UBE2E3, SEPTIN6, CEP170, IDE, ZMYM1, ITPR1, TMEM59, ANTXR2, SFSWAP, PLAA, ASAP1, MYDGF, ROCK2, DNAJC11, PDIA3, NMNAT1, DDIT4, SZT2, RNF138, DHX15,
PRELID2, DOCK8, SUPT3H, DOCK11, GPHRA, DIS3L2, ATP2B1, BICD1, XPO7, UPF3B, DLGAP3, UCHL5, DST, VTI1A, TMEM184C, HECTD4, MINDY2, LCORL, CENPE, ASPM, CDK12, HSP90AB1, DCAF6, ADNP2, CDC14A,
KPNA6, KIAA0513, SGMS1, MCF2L2, PRIM2, PSMA1, MAP3K4, USP34, HBG2, TEX2, MTHFR, SH2B1, ITFG1, BAZ1A, EIF3H, PSMA5, TPR, SNX6, ORAI2, GYPE, PHTF2, CLIC4
